Organism: Rattus norvegicus
Source: Enrichr library TG GATES 2020
Set type: genes differentially expressed in rat or human cells and tissues after a compound
Resource: https://toxico.nibiohn.go.jp/english/

Genes (1913):
2610008E11Rikl, Abca3, Abca8, Abca8a, Abcb1a, Abcb6, Abcc3, Abcc6, Abcc8, Abhd11, Abhd16a, Abhd2, Abhd4, Abhd5, Abi3bp, Abitram, Ablim1, Ablim3, Abtb3, Acaa2, Acaca, Acad10, Acad11, Acad9, Acadvl,
Acat1, Dap, Acbd6, Ackr3, Acly, Acmsd, Aco1, Aco2, Acot1, Acot12, Acot13, Acot2, Acot3, Acot4, Acot7, Acot8, Acot9, Acox3, Acsf3, Acsl5, Acsm2, Acsm3, Acyp1, Acyp2, Adam15,
Adam17, Adam22, Adamts9, Adamtsl2, Adck5, Adcy10, Add3, Adgre1, Adgre5, Adgrg2, Adh4, Adh7, Adig, Adipor2, Adora2b, Adpgk, Adprm, Adra2b, Adss1, Afap1l2, Aff1, Afg3l2, Afm, Agpat3, Agrn,
Agxt2, Ahctf1, Ahnak, Ahsa1, Ahsg, Aif1, Aig1, Aimp2, AK3L2-PS, Ak4, Ak6, Akap8l, Akr1b7, Akr1c3, Akr7a3, AKR7A5, Alas1, Alas2, Aldh16a1, Aldh1a1, Aldh1a3, Aldh1a7, Aldh1b1, Aldh1l2, Aldh5a1,
Aldoa, ALDR5, Alg1, Alg12, Alg3, Alkbh2, Alkbh3, Alkbh7, Alox15, Alpl, AMD2, Amdhd2, Ammecr1l, Amotl1, Amy1, Anapc13, Anapc2, Ang, Ankh, Ankib1, Ankrd24, Ankrd37, Ano7, Anxa1, Anxa2,
Anxa3, Anxa7, Aoc1, Ap1s2, Apbb1ip, Apbb2, Apbb3, Apeh, Apex1, Apip, Aplf, Aplp2, Apoa4, Apob, Apoc3, Apol7a, APOO-PS, App, Aqp1, Aqp3, Aqp7, Por, Arhgap11a, Arhgap12, Arhgap23,
Arhgap26, Arhgdib, Arhgef19, Arhgef28, Arhgef7, Arid1a, Arid1b, Arid4b, Arl6ip1, Arpp19, Arsb, Asap2, Asb13, Asb5, Ascc1, Asf1a, Asmtl, Aspg, Aspm, Atf5, Atg16l2, Atp11a, Atp1a1, Atp2b2, Atp5if1,
Atp6v1e1, Atp6v1g1, Atraid, Atrn, Atxn1l, Atxn7l1, Aurka, Aurkb, Aven, Avpr1a, Awat1, Axin2, Axl, B2m, B3gnt2, B4galnt1, B4galt1, Baiap2, Bbox1, Bbs2, Bbs5, Bcar1, Bcar3, Bcat2, Bckdha,
BCL2A1A, Bcl2l11, Bcl2l12, Bcl6b, Bcs1l, Bdh1, Bdh2, Bet1, Bet1l, Bgn, Bhlha15, Bhlhe40, Birc2, Bloc1s6, Bmf, Bmp5, Bmp8a, Bnip1, Bnip3, Bola1, Bola3, Borcs8, Bpnt1, Brd4, Bub1,
Bub1b, Bud23, Bysl, C10h16orf90, C11h21orf91, C12h12orf43, C13h1orf53, C13h2orf76, C1qa, C1qb, C1qbp, C1qc, C1qtnf5, C1rl, C1S1, C20h6orf136, C2cd2, C5ar1, C5h1orf210, C5h1orf50, C7h8orf33, C8a, C8h11orf52, C8h11orf65, C8h15orf61,
C8h3orf62, Ca3, Ca5b, Cabcoco1, Cacna1f, Cacna2d3, Cadm1, Cadps2, Calr3, Capg, Caprin1, Cask, Castor2, Cav2, Cbarp, Cblc, Cbr4, Ccdc106, Ccdc149, Ccdc159, Ccdc80, Ccdc86, CCL27A, Ccl6, Ccna2,
Ccnb1, Ccnb2, Ccnd1, Ccne2, Ccnl2, Cct2, Cct6a, Cd14, Cd163, Cd200r1l, Cd320, Cd37, Cd38, Cd4, Cd44, Cd47, Cd48, Cd52, Cd53, Cd5l, Cd68, Cd74, Cd81, Cd83, Cdc20,
Cdc25b, Cdc50b, Cdca3, Cdca5l1, Cdca7, Cdh2, Cdip1, Cdk10, Cdk14, Cdk5, Cdk7, Cdkn1c, Cdkn3, Cds1, Cebpg, Cenpf, Cenpw, Cep152, Cep170, Cep76, Cerk, Ces1d, Ces1e, Cetn4, Cfap298,
Cfap410, Cfh, Cfhr1, Cfhr4, Cgn, Chchd10, Chchd3, Chchd5, Chchd6, Chd1, Chd1l, Chd7, Chka, Chmp4c, Chpf, Chpt1, Chrac1, Ciao2b, Ciao3, Ciapin1, Cidea, Cilk1, Cimap1b, Cinp, Cisd2,
Cited2, Cks1b, Cldn10, Cldn25, Clec4a1, Clec4a2, Clec4a3, Clec4f, Clec9a, Clic4, Clmb, Cln3, Clpp, Colq, Clstn1, Cltb, Cmbl, Cmtm6, Cmtm8, Cmya5, Coa4, Coa5, Coa7, Cog2, Col14a1,
Col18a1, Col1a1, Col1a2, Col3a1, Col4a1, Col4a2, Col5a1, Col5a2, Col6a1, Col6a2, Col6a3, Colec12, Comtd1, Cops4, Copz2, Coq10a, Coq2, Coq6, Coq9, Coro1a, Coro1c, Coro2a, Coro6, Cotl1, Cox14,
Cox17, Cox18, Cox19, Cox4i2, Cpa3, Cpap, Cpd, Cpped1, Cpq, Cpsf6, Cpt1a, Cpt1b, Cpt2, Crat, Crb3, Creb3l3, Creg1, Creld1, Crem, Crim1, Crip1, Crls1, Crot, Crybg2, Cryl1,
Crym, Csf1r, Csgalnact1, Csrp1, Ctf1, Ctla2a, Ctsc, Ctsd, Ctse, Ctsl, Ctss, Cxcl10, Cxcl12, Cxcl16, Cxhxorf38, Cxxc1, Cyfip2, Cyp17a1, Cyp1a1, Cyp1a2, Cyp2a1, Cyp2d4, Cyp2j4, Cyp2t1, Cyp2u1,
Cyp3a23-3a1, Cyp4a1, Cyp4a3, Cyp4f1, Cyp4v3, Cystm1, Daam1, Dab1, Dab2, Dab2ip, Dact2, Dbp, Dcaf8, Dck, Dcn, Ddi2, Ddx28, Ddx3x, Decr1, Decr2, Dele1, Dennd2a, Dennd2d, Depdc1, Deptor,
Det1, Dgat1, Dhdds, Dhps, Dhrs1, Dhrs4, Dhrs7, Diablo, Dimt1, Dio1, Dlc1, Dlgap5, Dmac2, Dmac2l, Dmgdh, Dmpk, Dnaja3, Dnajb12, Dnajc15, Dnajc19, Dnph1, Dnttip1, Dock10, Dph3, Dph5,
Dpm1, Dpt, Dpy19l1, Dpyd, Dpysl2, Dscc1, DSG1A, Dtd1, Dtwd1, Dtx3l, Dtx4, Dus2, Dus4l, Dusp1, Dusp19, Dusp6, Dynlt2b, Dynlt3, Ebag9, Ebpl, Ech1, Eci1, Eci2, Ecpas, Ecscr,
Ecsit, Ect2, Eef1akmt1, Eef1akmt2, Eef1e1, Eef2k, Eeig1, Eepd1, Efna5, Ehbp1, Ehbp1l1, Lbp, Ehhadh, Eif2b1, Eif2b2, Eif2b3, Eif2s1, Eif3i, Eif4ebp1, Eif4ebp2, Elapor1, Elf1, Elk4, Elovl5, Elp6, Emc6,
Emc8, Eme2, Emilin1, Eml4, Emp1, Enc1, Enpp1, Epb41l1, Epb41l2, Epcam, Ephx1, Epm2aip1, Eppk1, Epsti1, Erg28, Ergic1, Ergic2, Ermard, Errfi1, Esco2, Esm1, Etfrf1, Etl4, Etnk1, Ets1,
Etv5, Evi2a, Evi2b, Evl, Exoc6b, Exosc1, Exosc3, Exosc4, Exosc5, Exosc7, Exosc8, Extl1, Ezh2, F8, Faap20, Fabp5, Fabp7, Fam117b, Fam120c, Fam13b, Fam151b, Fam174c, Fam220a, Fam32a, Fam98a,
Fasn, Fastk, Fastkd2, Fbln5, Fbn1, Fbxl4, Fbxo21, Fbxo27, Fbxo45, Fbxo46, Fbxo5, Fbxw7, Fcer1g, Fcgr1a, Fcgr3a, Fcna, Fdft1, Fdx2, Fga, Fgfr3, Fgfr4, Fggy, Fgl2, Fhit, Fhl2,
Filip1l, Fkbp11, Fkbp3, Fkbp5, Fkbpl, Flad1, Flii, Flot2, Flywch2, Fmnl2, Fmo5, Fndc4, Folr2, Foxh1, Foxn3, Foxred1, Frzb, Fsaf1, Fstl1, Ftsj1, Fundc2, Fxn, Fxyd2, Fyb1, Fzd4,
Gaa, Gabarapl1, Gadd45a, Gadd45b, Gale, Galk1, Galnt11, Gar1, Gart, Gas5, Gas6, Gask1b, Gatb, Gbe1, Gbp2, Gbp7, Gcdh, Gch1, Gck, Gclc, Gclm, Gcsam, Gde1, Gemin8, Get4,
Ggt1, Ggta1, Ghitm, Ghrl, Glipr1, Glrx, Glrx3, Gls, Glt1d1, Glyatl2, GM13377, GM20498, GM20517, GM44505, Gmfb, Gmppa, Gmppb, Gmpr2, Gmps, Gna11, Gnai2, Gnat3, Gngt2, Gnl2, Gnmt,
Gnptg, Gpatch11, Gpatch4, Gpc4, Gpd1l, Gpld1, Gpm6a, Gpr37, Gpt, Gpx4-ps2, Gramd2b, Greb1l, Grin2a, Grin2c, Grpel1, Gsr, Gss, Gstk1, Gsta3, Gsta4, Gstm3, Gstm4, Gstp1, Gstp3, Gstt3,
Gtf2b, Gtf2f1, Gtf2f2, Gtf2h1, Gtf3a, Gucy1a1, Gucy1b1, Gulo, Gzma, H1f0, H2-KE6, Hacd2, Hadha, Hadhb, Hao1, Hao2, Harbi1, Hars1, Haus4, Hbb-b1, Hck, Hdac2, Hdc, Hddc2, Hddc3,
Hdhd2, Heatr4, Hebp2, Heca, Helz2, Hemk2, Hes6, Hexim1, Hfe, Hgd, Hgh1, Hhex, Hibch, Higd2a, Hint2, Hint3, Hlcs, Hmcn1, Hmgcl, Hmmr, Hmox1, Hnrnpa2b1, Hnrnpdl, Hopx, Hpgds,
Hprt1, Hscb, Hsd11b2, Hsd17b2, Hsd17b6, Hsdl2, Hspa4l, Hspb6, Hspe1, Htatip2, Htra1, Hyal3, Hycc2, Hyls1, Iars2, Ica1, Icmt, Icoslg, Id4, Idh3g, Idi1, Ier2, Ifgga2l1, Ifitm1, Ift122,
Ift25, Ift57, IGF1SL2, Igfals, Igfbp2, Igfbp3, Igfbp7, Igg-2a, IGHM, Igsf10, Igtp, Il10ra, Il13ra2, Il17ra, Il18, Il18bp, Il1r1, Il1rn, Il2rg, Il34, Il36b, Il3ra, Il7r, Ildr2, Ilf2,
Immt, Imp3, Impa2, Impdh2, Inhba, Inhbe, Inmt, Ino80c, Inppl1, Ipo4, Ipo5, Iqgap1, Iqgap3, Irak1, Irf2bp2, Irf7, IRGM1, Irgm2, Isoc2b, Isy1, Itga5, Itgal, Itgb2, Itgb3, Itih1,
Jam2, Jcad, Jchain, Josd1, Jun, Kansl1, Rerg, Kcnj15, Keap1, Kgd4, Khk, Kiaa0040, Kiaa1671, Kif11, Kif20a, Kif20b, Kif21a, Kif22, Kif23, Kifc1, KIS2, Kitlg, Klf2, Klf4, Klhl18,
Klhl21, Kmt2a, Kmt2e, Kng2, Knstrn, Krt23, Krtap1-5, Kti12, Kxd1, Kyat1, Kynu, L3mbtl3, Lactb2, Lama2, Lamb1, Lamc1, Laptm5, Lats2, Lbhd2, Lcp1, Lcp2, Cdk1, Lenep, Leng1, Lgals1,
Lgals3bp, Lgalsl, Lgsn, Lhx2, Lima1, Limd2, Lin7a, Lipc, Lmo2, LOC100365089, LOC100909491, LOC100910558, LOC100910973, LOC100911506, LOC100912031, LOC100912093, LOC100912143, LOC100912606, LOC102546784, LOC102546992, LOC102549726, LOC102550606, LOC102554883, LOC102555400, LOC102557498,
LOC134484068, LOC500013, LOC501038, LOC684841, Lox, Loxl2, Lpcat3, Lpl, Lrat, Lrp1, Lrp11, Lrp2, Lrp3, Lrp5, Lrp6, Lrpprc, Lrrc51, Lrrc8c, Lrrfip1, Lrsam1, Lsm10, Lsm8, Ltbp1, Ltbp4, Ltbr,
Luc7l2, Ly6e, Ly86, Lynx1, Lypd8l1, Lypla1, Lyplal1, Lyrm2, Lyrm9, Lyst, Lyz2, Mafb, Mageh1, Malsu1, Man1a1, Manba, Map4k4, Map7, Mapk9, Mapkapk2, Marcks, Mars1, Masp2, Mblac1, Mbnl2,
Mbp, Mbtd1, Mcf2l, Mcm6, Mcpt1, Mcrip2, Mdm2, Me1, Mecr, Med11, Med13, Med21, Med29, Med31, Med6, Mef2a, Mef2c, Melk, Meox2, Mest, Metap1d, Mettl15, Mgat4b, Mgll, Mgme1,
Mgst2, Mid1ip1, Mims1, Mims2, Mink1, Miox, Mipep, Mix23, Mki67, Mlec, Mlxipl, Mlycd, Mmachc, Mmgt1, Mmp2, Mnd1, MOBQ2, Morc2, Mpc2, Mpeg1, Mpg, Mphosph6, Mplkip, Mpv17l, Mpv17l2,
Mpz, Mrc1, Mreg, Mri1, Mrm2, Mrpl11, Mrpl12, Mrpl14, Mrpl16, Mrpl17, Mrpl19, Mrpl2, Mrpl21, Mrpl24, Mrpl34, Mrpl37, Mrpl38, Mrpl39, Mrpl45, Mrpl47, Mrpl49, Mrpl50, Mrpl51, Mrpl55, Mrpl9,
Mrps18a, Mrps18b, Mrps18c, Mrps2, Mrps22, Mrps27, Mrps30, Mrps31, Mrps33, Mrps34, Mrps35, Mrps5, Mrrf, Mrs2, Mrto4, Ms4a6a, Msn, Msrb3, E2f2, Mterf4, Mtf1, Mtfmt, Mtg1, Mthfs, Mthfsd,
Mtmr7, Mto1, Mtrf1l, Mtrr, Mup4l1, MUP8, Mvk, Mx1, Myo5b, Mzt2, N4bp2, Naa10, Naa20, Naaa, Nabp1, Nacc2, Nagk, Nalf1, Nampt, Nap1l1, Napsa, Nat9, Nav2, Nbea, Nbn,
Ncaph2, Nceh1, Nckap1l, Ncor2, Ndst1, Ndufa5, Ndufaf3, Ndufaf4, Ndufs3, Nectin2, Nectin3, Negr1, Nek4, Neu2, Nfat5, Nfatc1, Nfe2l1, Nfib, Nfil3, Nfkbib, Nfu1, Nhej1, Nicn1, Nid2, Nif3l1,
Nifk, Nip7, Nisch, Nlk, Nme2, Nmral1, Nob1, Nol12, Nol8, Nolc1, Nop16, Nop56, Nox4, Npas2, Slc66a1, Npl, Nprl2, Nr0b2, Nr1d1, Nr1d2, Nr1i3, Nr3c1, Nrep, Nrip1, Nrros,
Nsa2, Nsmce1, Nsun5, Nt5c3b, Nt5e, Nthl1, Ntng1, Nubpl, Nudt18, Nudt2, Nudt5, Nudt6, Nuf2, Nufip1, Nup35, Nup43, Nusap1, Nutf2, Nxt1, Oaf, Oasl2, Obi1, Obp3, Ociad2, Odad3,
Odc1, Odr4, Olr59, Onecut1, Onecut2, Orc3, Orc4, Omd, Osbp, Osbpl3, Oscp1, Osgep, Osgepl1, Otub2, Oxld1, Oxsm, P2rx5, Pabpc1l2a, Pabpc4, Pacsin2, Pafah1b1, Pafah1b3, Pak1ip1, Pam16, Pamr1,
Paox, Papolg, Papss2, Paqr9, Pard3, Parl, Parp14, Parp9, Parva, Parvb, Pbk, Pbx3, Pcbd2, Pcdh18, Pck1, Pclaf, Pcp4l1, Pcsk4, Pctp, Pdcl3, Pdf, Pdgfra, Pdgfrb, Pdha1, Pdhx,
Pdk1, Pdk4, Pdp2, Pdrg1, Pdxkl1, Pdzph1, Peli2, Pelo, Pex11a, Pex11g, Pex5l, Pex7, Pfdn4, Pfkfb1, Pfkfb2, Phf21a, Phf5a, Phf7, Phlda3, Phtf1, Pi4k2b, Pigx, Pik3ap1, Pik3c2g, Pikfyve,
Pip4p2, Pip5k1c, Pkdcc, Pklr, Pla2g12a, Pla2g2d, Pla2g4a, Pla2g6, Plau, Plce1, Pld1, Pld4, Plekhb1, Plekhb2, Plin2, Plin3, Plin5, Plpp1, Pltp, Plvap, Plxna2, Pm20d1, Pmm1, Pmm2, Pmpcb,
Pnisr, Pnkp, Pnn, Pnpla8, Pnrc1, Podxl2, Poglut3, Pold2, Pold3, Pold4, Polg, Polr1b, Polr1c, Polr1d, Polr1e, Polr2e, Pomp, Pon2, Pop5, Popdc2, Pou6f1, Ppcdc, Ppcs, Ppia, Ppic,
Ppm1k, Ppp1r3b, Ppp1r9b, Ppp2r1b, Ppp2r2d, Prc1, Prcd, Prcp, Preb, Prelid2, Prelp, Prkab1, Prkaca, Prkcb, Prkcq, Prkd3, Prlr, Prmt5, Prmt7, Proser3, Prps1, Prr12, Prr5, Prrc2a, Prrc2c,
Prss23, Prune2, Prxl2c, Psma1, Psma2, Psma4, Psma5, Psma6, Psma7, Psmb1, Psmb3, Psmb4, Psmb5, Psmb7, Psmb8, Psmb9, Psmc4, Psmd12, Psmd13, Psmd14, Psmd5, Psmd6, Psmg1, Psmg2, Psmg3,
Psmg4, Ptafr, Ptcd2, Ptdss2, Pter, Ptges2, Ptgr3, Ptgs1, Ptn, Ptpmt1, Ptprb, Ptprc, Ptprd, Ptprf, Ptprj, Ptprk, Ptprm, Ptprs, Ptrh2, Pts, Pttg1, Pus1, Pus3, Pusl1, Pvr,
Pxdn, Pycard, Pycr3, Pygl, Qrsl1, Qtrt1, R3hdm2, Rab17, Rab1b, Rab27a, Rab30, Rab31, Rab32, Rab34, Rab43, Rabac1, Rabggta, Rac2, Racgap1, Rad23a, Rad9b, Rangrf, Rapgef4, Raph1, Rara,
Rarres2, Rars2, Rasd1, Rassf4, Rb1, Rbfox2, Rbl1, Rbm15, Rbm26, Rbm39, Rbm48, Rbm5, Rbms3, Rbp2, Rbp7, Rbpms, Rcan1, Rcan2, Rdh14, Rdh5, Reep5, Reep6, Reln, Retreg1, Retreg3,
Rex1bd, Rexo2, Rexo4, Rfng, Rgs10, Rgs3, Rgs5, Rhbdd3, Rhbdf1, Rhof, Rig1, Riox1, Ripk2, Rmdn2, Rnase4, Rnaseh2b, Rnf113a2, Rnf11l2, Rnf126, Rnf138, Rnf144a, Rnf144b, Rnf19a, Rnf213, Rnf39,
Rnf41, Rnh1, Rnps1, Rock2, Rogdi, Rpf2, Rph3al, Rpl12, Rpl18a, Rpl26l1, Rpp40, Rprm, Rps5, Rpusd3, Rpusd4, Rrbp1, Rrp7a, Rrp8, Rsad2, Rsrp1, RT1-Ba, RT1-CE5, RT1-Da, RT1-Db1, Rt1-ec2,
RT1-S3, RT1-T24-4, Rtn4rl2, Rtp3, S1pr1, S1pr2, Sack1d, Samd9l2, Samm50, Sar1b, Sash3, Sat2, Saysd1, Sbno2, Sbspon, Scarb2, Scd, Scnn1a, Sdc1, Sdc2, Sdhaf3, Sdhd, Sdr42e1, Sectm1b, Selenbp1,
Selenos, Sema3d, Sema4a, Sema6a, Serf1, Serpina3c, Serpina3l, Serpina3m, Serpina6, Serpind1, Serpine2, Serping1, Serpinh1, Sesn2, Sestd1, Setd4, Sez6, Sf3b5, Sfi1, Sfmbt2, Sgcb, Sgms1, Sh3bgrl2, Sh3bgrl3, Sh3bp4,
Sh3glb1, Sh3kbp1, Shank2, Sharpin, Shcbp1, Shf, Shld2, Siglecf, Sik2, Simc1, Sin3b, Sirt4, Siva1, Ska1, Skida1, Skil, Slc10a2, Slc13a4, Slc15a3, Slc16a1, Slc16a6, Slc16a7, Slc17a2, Slc17a4, Slc18b1,
Mtx1, Slc1a2, Slc20a2, Slc22a30, Slc22a5, Slc22a8, Slc25a10, Slc25a12, Slc25a15, Slc25a17, Slc25a20, Slc25a23, Slc25a24, Slc25a28, Slc25a33, Slc25a37, Slc25a42, Slc26a1, Slc27a2, Slc27a5, Slc28a2, Slc29a3, Slc2a2, Slc2a5, Slc30a10,
Slc31a2, Slc33a2, Slc34a2, Slc35b1, Slc35b4, Slc35c2, Slc35e3, Slc39a8, Slc3a2, Slc41a2, Slc43a2, Slc45a3, Slc46a1, Slc48a1, Slc4a4, Slc5a3, Slc6a20b, Slc6a6, Slc7a7, Slc8a1, Slc9a9, Slco1a4, Slco1a6, Slco1b2, Slfn2,
Slfn3, Slfn5, Slx9, Smarcb1, Smc2, Smc4, Smim11, Smim20, Smim24, Smim26, Smim8, SMS-PS, Smtn, Snapc2, Snapc5, Snrnp27, Snrpa1, Snrpd3, Snupn, Snx10, Snx14, Snx8, Socs2, Sod2, Sod3,
Son, Xdh, Sox4, Spa17, Sparc, Spata13, Spata24, Spata7, Spc24, Spc25, Spg7, Spin2b, Spink1, Spmip11, Spon2, Spry1, Spryd4, Spsb1, Sptan1, Sptbn1, Sqstm1, Srd5a1, Add1, Srfbp1, Sri,
Srpx, Srsf1, Srsf6, Srxn1, Ssbp1, Ssh2, Ssu72, Ssx2ip, St3gal1, St6gal1, St6galnac3, St6galnac4, St8sia1, Stac3, Stap2, Stard5, Stbd1, Steap3, Steap4, Stk24, Stn1, Strbp, Stxbp1, Styxl1, Sub1,
Suclg1, Sugct, Sult2a2, Sult2a6, Sun2, SUPT3, Supv3l1, Sv2b, Swsap1, Syf2, Syne2, Syngr1, Tacc3, Tagln2, Tango2, Tap2, Tars3, Tbc1d15, Tbkbp1, Tbrg4, Tcaf1, Tceanc2, Tcerg1, Tcf19, Tcf7l1,
TCPM1, Tefm, Tent5c, Tet2, Tfam, Tfap4, Tfb2m, Tfec, Tfpi, Tfpt, Tfrc, Tgfbr1, Tgm1, Thbd, Thg1l, Thnsl1, Thnsl2, Thrsp, Thumpd1, Thumpd3, Cd7, Tifab, Timcc, Timm10b, Timm17a,
Timm21, Timm8a1, Timm9, Timp2, Tinf2, Tiparp, Tk1, Tkfc, Tlcd1, Tlcd4, Tle3, Tle4, Tlr8, Tm2d3, Tma16, Tmco6, Tmed3, Tmem106b, Tmem116, Tmem120a, Tmem123, Tmem126a, Tmem126b, Tmem127, Tmem147,
Tmem14c, Tmem163, Tmem164, TMEM167, Tmem177, Tmem205, Tmem223, Tmem242, Tmem258, Tmem260, Tmem35b, Tmem41a, Tmem97, Tmsb10-ps5, Tmsb4x, Tnfaip8l1, Tnfrsf12a, Tnfrsf9, Tnfsf12, Tnnc2, Tnrc6a, Tnrc6b, Tom1l2, Tomm5, Tomm70,
Top2a, Tor1aip2, Tp53i11, Tpd52l2, Tpm3, Trabd, Trak1, Trappc6a, Trib3, TRIM34B, Trim35, Trim37, Trim47, Trim5, Trim59, Trio, Trit1, Trmt10b, Trmt10c, Trmt6, Trmt61a, Trmu, Trpm4, Trub1, Trub2,
Tsc22d1, Tsfm, Tspan3, Tspan7, Tsr1, Tsr3, Tstd1, Tstd3, Ttbk2, Ttc27, Ttc28, Ttk, Ttll9, Ttyh3, Tubb2a, Tubb5, Tubb6, Twsg1, Txnip, Txnl4b, Txnrd1, Txnrd2, Tyro3, Tysnd1, Uap1l1,
Ubac1, Ubash3a, Ube2c, Ubxn2a, Uchl5, Uck2, Ucp2, Ufd1, Ufl1, Ugdh, Ugt2b1, Ugt2b34, Ugt2b34l1, Umps, Uqcc4, Urm1, Uros, Usf3, Usp24, Usp25, Usp28, Utp14a, Utp25, Vasp, Vav1,
Vim, Vipr1, Vma12, Vnn1, Vopp1, Vps18, Vps26a, Vps26c, Vps37b, Vrk3, Vwa8, Vwf, Washc4, Wdfy3, Wdr12, Wdr18, Wdr3, Wdr45, Wdr74, Wfdc3, Wipf1, Wipi1, Wsb1, Wwc3, Xcl1,
Xiap, Xpnpep2, Xrcc1, Xrcc5, Yars2, Yipf3, Yrdc, Zbtb20, Zbtb42, Zc3h15, Zcrb1, Zdhhc2, Zdhhc23, Zeb2, Zfand2a, Zfat, Zfc3h1, Zfhx3, Zfhx4, Zfp207, Zfp212, Zfp266, Zfp385a, Zfp444, Zfp512b,
Zfp593, Zfp654, Zfp697, Zfp84, Zfp874b, Zmiz2, Znhit3, Znrd2, Zpr1, Zscan5b, Zwint, Zyx

Set: 7d TBF
